CRCGN017_MCF10A.WT.HP_24H:M08
Homo sapiens, Harmonizome dataset Carcinogenome Chemical Perturbation Carcinogenicity Signatures

chlordane 33.27 um perturbation at 24 h in MCF10A.WT.HP (Carcinogenome)

Set type: small molecule perturbation
Association: gene-small molecule perturbation associations by differential expression of gene following small molecule perturbation
Measurement: gene expression by L1000 assay

Increased expression (14):
PTGS2, DYRK3, CTNNAL1, PLS1, PXMP2, NLRP4, HBB, RAB31, PRDX4, PRR7, ASXL2, POLR2D, LRRC20, STARD13

Decreased expression (42):
- KRT14 (keratin 14)
- DSG2 (desmoglein 2)
- PCCB (propionyl-CoA carboxylase subunit beta)
- HMG20B (high mobility group 20B)
- PCNA (proliferating cell nuclear antigen)
- CCNB1 (cyclin B1)
- DNM1L (dynamin 1L)
- CAB39 (calcium binding protein 39)
- YARS2 (tyrosyl-tRNA synthetase 2)
- TRAPPC3 (trafficking protein particle complex subunit 3)
- CRNKL1 (crooked neck pre-mRNA splicing factor 1)
- ARID4B (AT-rich interaction domain 4B)
- MT2A (metallothionein 2A)
- MT1X (metallothionein 1X)
- HMGCR (3-hydroxy-3-methylglutaryl-CoA reductase)
- ACAA1 (acetyl-CoA acyltransferase 1)
- CDS2 (CDP-diacylglycerol synthase 2)
- MRPS15 (mitochondrial ribosomal protein S15)
- WASHC4 (WASH complex subunit 4)
- DDRGK1 (DDRGK domain containing 1)
- ZNF350 (zinc finger protein 350)
- SQSTM1 (sequestosome 1)
- MSMO1 (methylsterol monooxygenase 1)
- PANK2 (pantothenate kinase 2)
- EFS (embryonal Fyn-associated substrate)
- PIP5K1C (phosphatidylinositol-4-phosphate 5-kinase type 1 gamma)
- IDH3B (isocitrate dehydrogenase (NAD(+)) 3 non-catalytic subunit beta)
- NSFL1C (NSFL1 cofactor)
- MKKS (MKKS centrosomal shuttling protein)
- APMAP (adipocyte plasma membrane associated protein)
- ZNF112 (zinc finger protein 112)
- MSN (moesin)
- CD9 (CD9 molecule)
- SGK1 (serum/glucocorticoid regulated kinase 1)
- CAPRIN2 (caprin family member 2)
- SLC12A6 (solute carrier family 12 member 6)
- RESF1 (retroelement silencing factor 1)
- FNBP1L (formin binding protein 1 like)
- LAMTOR5 (late endosomal/lysosomal adaptor, MAPK and MTOR activator 5)
- ILKAP (ILK associated serine/threonine phosphatase)
- VPS45 (vacuolar protein sorting 45 homolog)
- CSRP1 (cysteine and glycine rich protein 1)
